Silenced gene: TNFAIP1
Species: Homo sapiens
Database: CM4AI KOLF21J CRISPRi Gene Perturbation Atlas, Harmonizome

Up-regulated genes (263):
AANAT, ABCB1, ABCC12, ACVR1C, ADAD2, ADM5, AKR1B10, ALG10B, AMBP, AMN, ANKK1, ANKRD63, ANO8, AP2B1, APOC2, ARHGAP30, ARHGAP36, ARMH3, ASAH2, ATOX1, ATP13A4, ATP1B3, AZGP1, BANF2, BHMT2,
BMP2K, C10orf67, C10orf95, C2CD2, C2CD4A, C2CD4B, CABP7, CACNG1, CAPS, CBX8, CCDC42, CCR9, CEACAM21, CFAP45, CFAP74, CFHR3, CFTR, CGB7, CHERP, CIBAR2, CLDN34, CLEC1A, CLIP3, CNTN5, COL15A1,
COMP, COX6A2, COXFA4L3, CPHXL, CPLX4, CRX, CRYGB, CX3CR1, CXCL16, CYP26B1, CYTH3, DAZL, DCAF7, DDR2, DEUP1, DNAI2, DPP10, DRC12, DTX3L, DUSP26, DYSF, EBF2, ECE1, EFCAB3, EFCAB9,
EHD2, EPX, EVC, EXOG, FA2H, FABP9, FAM167A, FBXL20, FGF12, FGFBP1, FLACC1, FLI1, FOXI2, FOXN4, FOXP4, FRMPD1, FXYD2, GAL3ST2, GATA5, GCAT, GCSAM, GJA5, GLYATL1, GNAL, GOLGA8M,
GPR50, GPRC5A, GPS1, GREP1, GRIP2, GSG1L2, GTSF1, HAS1, HHIPL2, HIC1, HIF1A, HMBOX1, HNF1B, HPX, HS3ST2, HTD2, HTR6, HUS1B, IL1B, IL36G, IRX4, IZUMO3, KCNA6, KCNC2, KCNE4,
KCNK9, KIAA1755, KIF19, KPNA3, LAT, LIN54, LOC112694756, LOC124902436, LY6G5C, LY6L, MAGEE1, MAP3K20, MARCKS, MIGA2, MLC1, MLN, MS4A5, MS4A6E, MTNR1B, MUC16, MUCL1, MYL10, NANOS3, NAP1L5, NBPF20,
NCAM1, NCBP3, NCOA6, NFRKB, NKX6-2, NOX1, NPPB, NRROS, NT5DC4, NUTM2D, OC90, OLIG2, OPALIN, OPRK1, OR9H1, OSTM1, OTUD6A, OXER1, P2RX3, P2RX7, PAG1, PAX8, PCDHA7, PCDHGA12, PCDHGA7,
PDE1B, PENK, PGAP1, PLP1, PLSCR3, PNLIPRP1, PNMT, PON1, PRDM16, PRSS36, PRSS55, PTGER4, PTPRH, QKI, QNG1, RAD1, RAMACL, RCVRN, REV1, RIBC1, RRS1, RUNX1, SEC23B, SERPIND1, SH2D1B,
SH2D7, SHISA7, SIRAL1, SLC25A27, SLC2A2, SLC2A7, SLC36A2, SLC39A4, SLC45A2, SLC46A3, SLC9D1, SLCO1A2, SLCO1C1, SLX1B, SLX9, SMPX, SNTB1, SPDL1, SPP2, SQLE, SSX2IP, SULT2A1, TAF9B, TAS2R1, TBC1D10C,
TBL1X, TDRP, TEKT2, TGM3, TIE1, TM2D1, TMEM176B, TMEM207, TMEM255B, TMEM45B, TMEM91, TMOD4, TNFRSF19, TNXB, TPH1, TRPC7, TSPAN8, TTC17, TTR, TUBA3D, TWIST1, UBA7, UBXN2B, UBXN4, UGT1A7,
VSIG10L2, VTCN1, VWA1, WEE1, WFDC11, WNT10B, XKR3, ZMAT4, ZNF275, ZNF335, ZNF524, ZNF556, ZNF723
